K562 MOCETINOSTAT 1ΜM 24H
Homo sapiens, Enrichr library Sciplex Drug Perturbation Signatures 2025

Set type: genes differentially expressed after treatment with a drug or compound
Resource: https://jaspar.elixir.no/

Up-regulated or higher (500):
RPL31, NEBL, PTTG1IP, ITPR2, PHC2, USP6NL, TUBA1A, TTLL7, ZSWIM5, RPS8, GIPC1, HECTD4, VMP1, BICD1, LMBR1, RNF144A, CD164, CDC14A, SNAP29, SLC12A6, KDM1A, NCOA3, ATP1B3, NARS2, ZSWIM6,
FTH1, DNM3, RHCE, AP1S2, INTS6, RSU1, MAN1A1, TACC1, UBE2E2, CTR9, GLS2, KMT2C, ARID3B, KDM7A, TSPAN5, RALGAPA2, MYLIP, SPTAN1, BMP2K, OSBPL6, CREB5, PRELID2, RTN4, DHX29, ATP2B1,
FBXL17, HBG2, ELAPOR2, INSIG1, CD46, MAGI3, ATAD2, ARID5B, MYO1F, SIPA1L1, ATXN1, TEAD1, CFAP299, KIAA1958, BTAF1, ANKS1A, SDC3, KAZN, HIP1, VPS72, CAMK1D, CSNK2A2, TOP1, SRPK2, RSRP1,
DOCK4, ATL2, USP45, ADGRL1, ROCK2, GALNT6, EEF2, PCNX1, RHOBTB1, SMAD5, CTTNBP2NL, SNX6, ITSN1, STK17B, TCF7L2, AZIN2, ACYP2, VIM, RPL37, TGFBR3, EPHB6, UBR3, ZKSCAN1, DENND4A, SLC41A2,
FUT8, MAP7, EIF4G3, YEATS2, ATP2B4, SIPA1L3, TNRC6B, NUCB1, SLC16A10, KLHL29, CLOCK, RPS21, DHTKD1, CENPP, EVI5, SND1, VPS13C, PPFIA1, CA12, LRMDA, PHF21A, MGAT5, MACO1, SSBP2, MYO1D,
FKBP5, RC3H1, PRKCI, NPTXR, CDK19, HPRT1, CCSER2, HSPG2, HYCC1, MAN1A2, PTPRJ, ERP44, MIER1, RPS12, TUSC3, RERE, TUT4, BTBD9, MYO6, DNAJC1, ATP2A2, MICAL2, ERO1B, STARD9, FAXDC2,
RPS27, EXOC3L2, DNAH3, CAMTA1, SASH1, SUGCT, CAMSAP2, USP9X, RASAL2, TANC2, PTK7, TMEM65, GFOD1, IL23R, CSPP1, CHD6, ORAI2, NEK7, HIVEP3, EML4, HS2ST1, RBFOX2, CLIP2, FMN1, ATG12,
CCDC32, TNIK, TMEM108, ZEB1, CALU, SAMSN1, TAOK3, NQO2, STK24, EGLN3, ATP6V0A1, GPHN, PPP1R14C, PIK3C2A, DCP2, TMEM164, MLF1, DNAH14, MCF2L2, ELL2, ESR2, FYN, NABP1, TRERF1, MYH9,
SCAP, SAMD5, UBE2O, TMEM135, OAT, NCAM2, SORBS1, UBE2H, ADGRB3, PROSER2, SSBP3, ZBTB20, CYTH3, FOXO3, ZNF367, STX12, EML6, GMDS, BAIAP2L1, NLK, CHST11, SBF2, CAMK2G, SCN9A, RB1,
CCDC148, MAVS, NEO1, ARHGAP9, TENM1, TTBK2, WDPCP, VPS41, FRYL, REEP5, WWOX, H1-2, ARHGAP26, FBXW7, JARID2, ERC2, KDM1B, FNBP1L, VAV1, RUNX1, EYA3, AAK1, USP25, FAM184A, H2BC8,
GPSM2, RRBP1, RHOBTB3, NBEAL1, EXOC6B, TRIM33, OSBPL9, SPIRE1, SLC23A1, FLNB, UBXN7, DNMT3B, CAMKMT, KIF1B, TMEM245, CA8, FAM135A, PPP4R2, TXNIP, SFTPA2, RPS6KA1, IL6ST, PCNX2, FAM168A, EDA,
POTEF, MAPRE2, ARMC9, RPL13A, ASCC2, SERTAD2, CCND3, RBM47, LRP6, ACSL4, SPIDR, SOAT1, EGF, ERC1, RYBP, PPCDC, STIM1, VGLL4, PDLIM5, STK38, SDCCAG8, MAPK1, HELB, MAML3, ATG10,
RYR1, HEATR5A, DMD, LDLRAD3, ACER3, ZNF124, DNAJC6, CLTCL1, CEP152, TYW1B, PLD3, CTNNA1, BTG1, PNPLA8, CFAP161, AHCYL2, ST6GALNAC3, ZNF609, CPEB4, SMCHD1, ARFIP1, ABHD3, BRIP1, LAPTM4B, HSD17B4,
HBE1, ZDHHC19, TPST1, FAR1, KHDRBS1, APLP2, TMEM38B, ADD3, ABCB9, QTMAN, SCLT1, EEIG2, EXT1, RPS29, EPB41L5, PPP1R21, COL26A1, H2AC6, SESN3, H3-3B, LDHA, KRT8, AKAP13, ACOX1, PI4KA,
RAB3B, SERP1, LGR4, NPL, RNF130, AATF, TOP6BL, H2BC15, LYZ, RTN3, PLEKHM3, CYRIA, MAPKAPK2, SUCO, RAB11FIP1, SLC2A3, DMXL2, UBE2S, CHCHD2, PGM2L1, NES, PABPC1, MAP3K14, ALDH1A2, AGPAT4,
RELN, ARHGEF3, AMN1, PGPEP1, PPM1H, GPATCH8, RPLP0, COL1A1, KEL, PKM, PDE3A, PPP3CA, NCALD, ANKRD33B, WDFY2, ARHGAP12, KRT19, RCOR1, ASPH, SLC44A5, RNF168, TMSB10, MAP2K5, FGGY, SLC35D4,
GAPDH, EML2, ABL2, EPB41L2, RAD9A, CSTPP1, PLIN3, EMILIN2, VTI1A, EZH2, ENSA, CALN1, SORCS1, LTBP4, PEAK1, SEMA6B, ACSL3, RABGAP1L, BSG, NAP1L1, TSLIG1, ARHGEF12, PITPNC1, DIPK1A, PRKN,
PRKCE, TRAM2, CLU, PCDHB16, RAI14, RIPOR3, TIMP1, SESN2, GOLM2, GPC5, SRGAP2, PPM1E, RHPN2, RPLP1, GCLC, ANXA4, EXTL3, FGD4, CTSB, CERS4, CLCN5, CCDC88A, BCAS1, CTNND1, VCL,
DNM1, RALA, CALB1, TTC3, ABCA7, EPB41, HACE1, CYFIP2, MAPK8, GMPR, TUBA1C, NT5DC3, RAPGEF2, SLC22A23, STT3B, CREB3L2, SP3, AHNAK, UBL4A, ECE1, CLSTN1, ZC3HAV1, HERC1, RPS19, YPEL1,
FN1, BACH2, JPT1, GLCE, CNOT10, PIAS1, AKT3, RPS3, SERPINE1, CASK, EZR, TOM1L2, DENND4C, FSCN1, FAM117A, USP49, SWI5, DAAM1, HBG1, LAMP2, AFF1, PLEKHH2, TPM3, USP48, RABGAP1

Down-regulated or lower (499):
AARS1, ABCC4, ABL1, ABO, ACACA, ACAP2, ACSS2, ACTN4, ADAM17, ADAMTS3, ADGRV1, AFG2A, AGAP1, AGAP3, AGO2, AHCTF1, AIG1, AKAP9, ANGPT1, ANK1, ANKLE2, ANKRD11, ANKRD17, ANP32A, ANP32B,
ANTXR2, AP2B1, ARHGAP11B, ARHGAP21, ARHGAP24, ARHGAP6, ARID1B, ARID2, ASH1L, ASPM, ASXL2, ATAD2B, ATAD5, ATF7IP, ATG7, ATP5PB, ATXN2, ATXN7L1, AVL9, BAZ1A, BAZ2A, BAZ2B, BCAT1, BCL2L1, BCR,
BDP1, BICRAL, BIRC6, BRAF, BRCA1, BTBD7, BUB1, CAB39, CANX, CAPN2, CBFA2T3, CBFB, CCAR1, CCDC138, CCDC57, CCNY, CDC27, CDC42BPA, CDC45, CDK12, CDK13, CDK5RAP2, CDK6, CDKAL1, CDR2,
CENPF, CEP192, CEP350, CHD4, CHD9, CLINT1, CLIP1, CMSS1, CNOT1, CNST, COMMD10, COMT, CPED1, CR1L, CREBBP, CRPPA, CSDE1, CSE1L, CUL1, CUL3, CUX1, DARS1, DBF4B, DCAF10, DCHS2,
DDX17, DDX56, DENND1B, DGCR8, DHDDS, DHX15, DHX9, DIAPH1, DIP2B, DLG5, DNA2, DNAJC11, DNAJC5, DNAJC7, DNAJC9, DNMT1, DOCK8, DPP8, DRC8, DYNC2I1, DYRK1A, ECPAS, EEA1, EEF2K, EFTUD2,
EHMT1, EIF2B3, EIF2S2, EIF3A, EIF4B, EIF4G1, EIF4G2, EIF5B, ELOF1, ELP4, EMC3, ENOSF1, EP400, EPC2, EPRS1, ERBIN, ESF1, ESRRB, ESYT2, ETV6, EXOC4, FAF1, FAM120A, FAM13A, FAM168B,
FAM171A1, FAM193A, FANCD2, FASN, FBXL13, FBXO42, FCHO2, FDPS, FERMT3, FGF13, FHIT, FLNC, FNBP4, FNDC3A, FNDC3B, FRRS1, GABRE, GABRG3, GALNT5, GART, GBE1, GCLM, GFM1, GLRX3, GLYR1,
GMPS, GNAQ, GNGT1, GNPDA1, GOLGA4, GPBP1, GPBP1L1, GSE1, GTF2F2, GTF2I, HADHA, HCFC1, HDLBP, HECTD1, HIC2, HIVEP1, HMBOX1, HMGCS1, HNRNPU, HP1BP3, HSP90AA1, HSPD1, IARS1, IGF2BP1, IGF2BP2,
IGF2BP3, IKBIP, IMMP2L, INO80, IPO7, IQGAP1, ITCH, JMJD1C, KCNQ5, KDELR1, KDM3B, KIF14, KIF2A, KIF4A, KLHDC10, KLHL20, KLHL22, KMT2A, KMT5B, KPNA6, KPNB1, KRIT1, LARP1, LARP4, LARP4B,
LARS2, LATS1, LBR, LDLR, LIMS1, LIN28B, LIN9, LMAN1, LMNB1, LOC112694756, LONP1, LRBA, LRIF1, LRP12, LRP8, LRPPRC, LRRC8B, LTAP1, LYRM4, MACROD1, MAP3K20, MAP4, MARCHF3, MARCHF6, MBNL1,
MCAM, MCPH1, MDN1, MECP2, MED13, MEIS2, METTL15, METTL8, MFSD2B, MKI67, MKLN1, MLLT10, MLXIP, MMS22L, MOB3B, MRPS25, MRPS27, MRTO4, MSI2, MTCL2, MTDH, MTHFD1L, MUSK, MVD, MYB,
MYO19, MYO3B, N4BP2L2, NAA15, NAA25, NBAS, NCAPG2, NCKAP1, NCLN, NCOA2, NCOR1, NDC1, NDUFS1, NEMF, NF1, NFATC2IP, NFATC3, NFIA, NGLY1, NIBAN1, NIPBL, NMU, NOP58, NPAT, NPLOC4,
NRDC, NSD1, NSRP1, NSUN4, NUCKS1, NUP107, NUP153, NUP205, NUP210, NUP214, NUP98, OGT, P2RX1, P4HA1, P4HB, PCDH9, PCSK6, PDE3B, PDIA5, PDS5A, PEX14, PFKFB4, PHF19, PHKB, PIK3CB,
PLCL1, PMEPA1, POM121, POM121C, PPIG, PPIL2, PPIP5K2, PPM1F, PPP6R2, PPP6R3, PRDX5, PRKAR1B, PRKCA, PRKCB, PRKDC, PRP4K, PRPF8, PRRC2C, PSMD14, PSMD5, PSME4, PTBP2, PTH2R, PTPN7, PTPRA,
PTPRB, PTPRC, PUM2, PUS7, QKI, RABL6, RACK1, RAD21, RANBP2, RBM15, RBM3, RBM39, RCC2, REV3L, RHAG, RLF, RNASE3, RNF149, RORA, RPN2, RPRD2, RPTOR, RSF1, SATB2, SCAF11,
SCARB1, SCD, SCFD1, SENP6, SETD5, SF3B3, SFPQ, SH2B3, SLC1A5, SLC25A21, SLC25A37, SLC38A1, SLC38A2, SLC39A11, SLC43A3, SLC6A6, SLC7A1, SLC7A11, SLCO2B1, SLTM, SMARCA4, SMARCAD1, SMARCC1, SMC1A, SMC4,
SMIM44, SMYD3, SON, SOX6, SPPL3, SPTA1, SPTBN1, SQLE, SREBF2, SRRM1, SRRM2, SRSF4, ST3GAL3, ST6GAL1, ST8SIA6, STAT5A, STAT5B, STXBP5, SUSD1, TAF2, TANGO2, TASOR2, TBL1X, TBL1XR1, TCEA1,
TCERG1, TCF12, TET2, TFPI, TFRC, TGFB1, TIAM2, TLK1, TLN1, TMC6, TMCC1, TMEM209, TMPO, TNPO1, TNPO2, TNPO3, TNRC18, TOP2A, TOP2B, TPGS2, TPR, TPST2, TPX2, TRAP1, TRAPPC10,
TRIM24, TRIM27, TSC22D2, TTC27, TTC7B, TYW1, U2SURP, UBA2, UBAC1, UBAC2, UBE2I, UBE2K, UBE3A, UBE4B, UBR4, UBTF, UBXN4, UNC13D, UQCRH, USP32, USP34, USP47, VARS1, VKORC1L1, VPS13B,
VPS13D, VWDE, WARS1, XKR3, XPO1, XPO5, XRCC5, YARS1, YES1, YIF1B, YTHDC2, ZBTB38, ZC3H7B, ZCCHC8, ZEB2, ZFPM2, ZMYM4, ZMYND8, ZNF106, ZNF431, ZNF562, ZNF638, ZNF644, ZYG11A
